Gene set: AC-53-HJ29_1uM
Species: Homo sapiens
Database: Harmonizome dataset NIBR DRUG-seq U2OS MoA Box Gene Expression Profiles
Description: Dose=1uM, Cilengitide, Integrin binder;Integrin alphavbeta5 Antagonists;Integrin alphavbeta3 (Vitronectin) Antagonists targeting ITGAV, ITGB3, ITGB5, ITGA6 (Novartis, 176873)
Link: https://pubchem.ncbi.nlm.nih.gov/compound/176873
Set type: drug perturbation
Association: gene-drug perturbation associations by differential expression of gene following drug perturbation
Measurement: gene expression by RNA-seq

Increased expression (4):
- GAPDH (glyceraldehyde-3-phosphate dehydrogenase)
- RPS9 (ribosomal protein S9)
- RHOG (ras homolog family member G)
- PHPT1 (phosphohistidine phosphatase 1)

Decreased expression (1):
SMARCC2
